Organism: Homo sapiens
Source: Enrichr library L1000 Kinase and GPCR Perturbations
Set type: genes differentially expressed after knockdown, knockout, mutation or overexpression of the named gene
Resource: https://clue.io/

Up-regulated or higher (300):
ABHD2, ACTR10, ADAM22, ADAMTSL2, ADIPOR1, ADPRM, ALDH4A1, ANKRD40, APEX2, APP, ARL2BP, ASIC3, ATP1B4, ATP5PF, ATXN8OS, AVPR1A, BACH2, BBOF1, BFAR, BICC1, BTG3, C14orf93, C6orf62, CAMK1G, CAVIN1,
CD3E, CDC50A, CDKAL1, CEP104, CEP41, CHTOP, CIAO1, CLCN3, CLEC1B, CMAHP, CNPY3, COL19A1, COL4A4, COLEC10, COLQ, CPT1A, CSNK1G3, CYP26B1, CYP2U1, DDX31, DDX49, DDX50, DGUOK, DHX16, DLX4,
DNAJC16, DNPEP, DOP1A, DRD3, DSTN, DSTYK, DUSP2, DYRK4, E2F6, EDAR, EFNA2, ELAC1, ELOA2, EMILIN2, ERBIN, ETAA1, EYA1, EZH1, F2RL2, F7, FAAP24, FANCF, FARP1, FCF1, FGF20,
FGF22, FOXD3, FSCN2, FSTL3, GABRA6, GALR2, GCA, GCNT4, GDNF, GEMIN6, GNAT2, GPR132, GPR176, GPR6, GRIK3, H2AJ, H2BC15, H3C12, H4C8, HDAC9, HERC2P3, HLA-C, HOXB7, HPX, HS3ST3B1,
HSPBAP1, HTR2C, HTR4, IDH3A, IFI44L, IGSF1, IL10RB, IL23A, INPP4A, INSL5, ITGA5, ITIH4, KAZN, KCNJ10, KIR2DS4, KLHL12, KPNA6, LATS1, LECT2, LGALS13, LGMN, LHPP, LILRA5, LILRP2, LINC00312,
LINC00588, LIPA, LMO7, LOC100093698, LOC100506162, LOC100506935, LOC100507164, LOC257152, LOC57399, LPAL2, LRRC14, LRRC3, LSM14A, LY6G6E, MAP2K5, MAS1, MBD5, MBTD1, MC5R, MCOLN1, MCPH1, MEAK7, MED18, METTL16, METTL25B,
MGST3, MID1IP1, MINDY2, MIR600HG, MKRN7P, MMRN2, MPIG6B, MRPS12, MS4A4A, MTAP, MTCL1, MTNR1A, MTSS2, MXRA8, MYC, MYLK3, NCF4, NCOA2, NEK1, NEO1, NEU3, NME1, NPVF, NR2C2, NTRK2,
OGA, OLIG2, OR10H2, OR10H3, OR11A1, OR12D3, OR2S2, OR3A2, OTUD4, OTUD7B, PABPC1, PCDHA2, PCDHGA1, PCDHGC3, PGAP6, PHC1, PI4K2A, PKD2L2, PLA2G1B, PLCB1, PLCH1, PLG, PLSCR1, PNPLA4, PNPO,
PNRC1, POLG2, PON1, POU3F4, PPIP5K2, PRCC, PRELP, PRKN, PRMT2, PRMT5, PRMT7, PSMD12, PSMD7, PTGIR, PYGO1, QTGAL, RALGDS, RBM12B, RBM12B-AS1, RECQL5, RFX1, RND3, RNF13, RNF14, RNF220,
RNF31, RPAIN, RPL4, RPS6KA6, RRP9, RXRG, SAP30, SCAND2P, SCUBE3, SEC14L3, SETDB1, SIGLEC1, SIGLEC6, SIK2, SIRT5, SLC19A4P, SLC1A7, SLC35A5, SLC50A1, SLC9A3, SLF2, SMARCA4, SNX27, SOX2, SOX4,
SPACA1, SPATA31F2P, SPATA6L, SPG11, SPIDR, STAB1, STX10, SUV39H2, TACR1, TAF12, TAF1B, TASP1, TBC1D30, TBPL1, TFDP2, TLR2, TMCC2, TMEM147, TOM1, TP53BP2, TPM3, TRHR, TRIM46, TRPC7, TSR3,
TTC13, TTC33, TXLNA, UBASH3A, UBFD1, UBR2, UBTF, URB1, USP16, VGLL3, VPS13C, VPS8, VRK1, WASF3, WDR33, WIZ, WNT7A, ZMYM2, ZNF235, ZNF430, ZNF492, ZNF493, ZNF8, ZSCAN32, ZZZ3

Down-regulated or lower (300):
KDSR TUBG1 SF3B3 TUB ATF5 SPIN1 CORO7 EIF1B POMZP3 IFNAR2 SNTA1 KRT3 CRHR2 ZNF212 TMT1A VSX1 MAPK8IP2 ANKH RPL7A DPY19L1 CLCNKB PHTF1 PARP1 MAPKAPK3 MAPK13
ADAM20 ZSCAN5A GMEB2 ATF7IP RPP38 MUC8 NPAS2 TBC1D10B HLA-DQB2 TONSL SMARCA2 EHMT2 INSRR OPRD1 DGKQ PROS1 TNFRSF4 CRYGB NELL1 EGF CASQ2 IL33 TOP3A ALG3 SPOCK2
CD40LG TOPBP1 PLXNA1 MAN1A2 ECHDC3 NCOR2 COPS3 SPON1 DDX23 NGF CAPZA1 CACNA2D1 SCPEP1 RBM17 LGALS9 UTP3 PICK1 RPH3A RREB1 DLGAP2 NPHP4 CNGB1 DFFB TMEM184B ZMPSTE24
SNRNP25 GNAT1 TLE1 H6PD SLC2A9 TYW1 DNAJC13 NPFF GPSM3 MYL3 GPR153 CDKL5 RAB6B CAND2 CPNE6 PPY2P CNR2 TRAP1 ZMYND11 CPNE7 TUBD1 SCMH1 ADNP RHBG ACSL1
C13ORF41 RAB36 MRPS2 PPFIA3 TMEM106C CACNA1S KRT83 SRRT USP46 VAMP4 POGLUT1 OGDHL TBL1Y SPN PBX2 NCS1 PUS7 CNPY2 PALB2 CACNA1H ENDOU LOC441601 COL5A3 IQSEC2 HEBP1
MED27 LY6G6C NUDT7 SCN2B CYLD PGK2 BTRC TCP11 PIWIL2 PRPF18 MINK1 POM121L9P DVL2 DAGLA ZNF248 AKAP11 WRN CAMK1 GCC2 HS2ST1 FAAH CDH15 PRR3 MIA2 NUP93
M6PR RPL13P5 POLR2B EXOC7 OR52A1 S100A2 LIMK1 HOXD9 PITPNB CDX4 TMEM151B TACC2 KIF5C SH3BP1 SLC35A1 CDK19 HNRNPH1 ALG6 SEMA6B SYN1 AGL SEMA4F PSMD9 HLA-DRB6 MSL3
FANCE NEUROD4 CREB5 RESF1 SNCB RANBP3 TRAFD1 BTN2A3P SNRPN CEP152 RPL41 SS18L2 SEC62 OR3A3 DOHH SOBP KATNA1 ATXN2L SPATS2 GTF2E2 SRGAP3 ADCYAP1 DEPDC5 RAX TPCN1
GRIN2C B2M FDFT1 PLA2G5 PCMT1 FNDC8 FIG4 ZC3H3 LDOC1 RETN RND1 ETFB LYL1 CPS1-IT1 SCNN1G SSTR3 FKBP6 BCL2 HAUS7 ZGPAT FOXL2 NCKAP1 KRT37 NALF2 LCE2B
LAMTOR2 TMEM74B CLCC1 UNC13A SLC19A3 REST MUC6 G3BP2 TNS4 CHD7 PPFIA2 HNF1A GABRB3 USP32 YWHAH-AS1 NSL1 AKAP17A PRDM16 RAD54B ALX3 AKAP1 ELF1 SLC22A13 TTC21B NADSYN1
TUBA3D GPAA1 TWNK RAF1 HAND2 ABCG4 IL22 EBNA1BP2 DLGAP4 CAND1 PRCP TTC9 EMSY CPLX2 CHRNA4 ERBB3 PIK3R2 PTPRN PITX3 RCHY1 GIN1 PRKAR1B KHK ALS2CL PMS2P3
IRAK3 EIF1AY CRMP1 CABP1 GNA11 SH3GL1 AREL1 TBC1D2B CCDC33 CYREN FAM89B CLDN4 PTGES NCF1C PTER ADAMTS7 PARP4 STIM1 ATOSB ITPK1 PARVB CACNB3 GPS1 NOP16 SLC11A2

Gene set: GPR128 knockdown 96h HT29
